Differentially Expressed Proteins In The Heart Of 10 Mon HD Q175 Vs Q20 Mice PXD010958
Mus musculus, Enrichr library HDSigDB Mouse 2021

Set type: gene signatures collected for Huntington's disease research
Resource: https://www.hdinhd.org/

Genes (16):
- Abhd17c (abhydrolase domain containing 17C)
- Ahnak (AHNAK nucleoprotein)
- Arl6ip4 (ADP-ribosylation factor-like 6 interacting protein 4)
- Cast (calpastatin)
- Cct4 (chaperonin containing TCP1 subunit 4)
- Clip1 (CAP-GLY domain containing linker protein 1)
- Itpkc (inositol 1,4,5-trisphosphate 3-kinase C)
- Kalrn (kalirin, RhoGEF kinase)
- Ly6d (lymphocyte antigen 6 family member D)
- Psd3 (pleckstrin and Sec7 domain containing 3)
- Psmc3 (proteasome (prosome, macropain) 26S subunit, ATPase 3)
- Rap1b (RAS related protein 1b)
- Tex264 (testis expressed gene 264 ER-phagy receptor)
- Tmem192 (transmembrane protein 192)
- Ufl1 (UFM1 specific ligase 1)
- Ulk1 (unc-51 like kinase 1)
